Organism: Homo sapiens
Source: Enrichr library LINCS L1000 Chem Pert
Set type: genes differentially expressed after treatment with a drug or compound
Resource: https://clue.io/

Up-regulated or higher (118):
- ADAM28 (ADAM metallopeptidase domain 28)
- ADD3 (adducin 3)
- ADH5 (alcohol dehydrogenase 5 (class III), chi polypeptide)
- ADSL (adenylosuccinate lyase)
- AKR1C2 (aldo-keto reductase family 1 member C2)
- ALDH1L1 (aldehyde dehydrogenase 1 family member L1)
- ALDH9A1 (aldehyde dehydrogenase 9 family member A1)
- AP1S1 (adaptor related protein complex 1 subunit sigma 1)
- APEH (acylaminoacyl-peptide hydrolase)
- APOBEC3A (apolipoprotein B mRNA editing enzyme catalytic subunit 3A)
- APOBEC3B (apolipoprotein B mRNA editing enzyme catalytic subunit 3B)
- APOE (apolipoprotein E)
- ARHGAP35 (Rho GTPase activating protein 35)
- ARHGEF3 (Rho guanine nucleotide exchange factor 3)
- ASCL3 (achaete-scute family bHLH transcription factor 3)
- ASMT (acetylserotonin O-methyltransferase)
- ASRGL1 (asparaginase and isoaspartyl peptidase 1)
- ATF1 (activating transcription factor 1)
- ATP1B1 (ATPase Na+/K+ transporting subunit beta 1)
- ATP5MG (ATP synthase membrane subunit g)
- AURKB (aurora kinase B)
- BBS9 (Bardet-Biedl syndrome 9)
- BNC2 (basonuclin zinc finger protein 2)
- C1QA (complement C1q A chain)
- C1QB (complement C1q B chain)
- C2CD5 (C2 calcium dependent domain containing 5)
- C5 (complement C5)
- CACNG4 (calcium voltage-gated channel auxiliary subunit gamma 4)
- CACNG5 (calcium voltage-gated channel auxiliary subunit gamma 5)
- CAPN6 (calpain 6)
- CAPN9 (calpain 9)
- CASKIN2 (CASK interacting protein 2)
- CASP10 (caspase 10)
- CAV1 (caveolin 1)
- CAV2 (caveolin 2)
- CCDC106 (coiled-coil domain containing 106)
- CCL17 (C-C motif chemokine ligand 17)
- CCL25 (C-C motif chemokine ligand 25)
- CCND1 (cyclin D1)
- CDH3 (cadherin 3)
- CDHR1 (cadherin related family member 1)
- CDK1 (cyclin dependent kinase 1)
- CDX1 (caudal type homeobox 1)
- CEBPD (CCAAT enhancer binding protein delta)
- CEP76 (centrosomal protein 76)
- CHRNG (cholinergic receptor nicotinic gamma subunit)
- CLEC1B (C-type lectin domain family 1 member B)
- CLEC4A (C-type lectin domain family 4 member A)
- CLN8 (CLN8 transmembrane ER and ERGIC protein)
- COPZ2 (coat protein complex I subunit zeta 2)
- CPD (carboxypeptidase D)
- CREB1 (cAMP responsive element binding protein 1)
- CRTC3 (CREB regulated transcription coactivator 3)
- CRY2 (cryptochrome circadian regulator 2)
- DCAF10 (DDB1 and CUL4 associated factor 10)
- DCAF11 (DDB1 and CUL4 associated factor 11)
- DCAF6 (DDB1 and CUL4 associated factor 6)
- DLGAP4 (DLG associated protein 4)
- DMRT1 (doublesex and mab-3 related transcription factor 1)
- DNAH3 (dynein axonemal heavy chain 3)
- DNMT3L (DNA methyltransferase 3 like)
- DUSP22 (dual specificity phosphatase 22)
- EDA (ectodysplasin A)
- EDEM3 (ER degradation enhancing alpha-mannosidase like protein 3)
- EFCAB11 (EF-hand calcium binding domain 11)
- EIF1AX (eukaryotic translation initiation factor 1A X-linked)
- EIF4G3 (eukaryotic translation initiation factor 4 gamma 3)
- ENTREP3 (endosomal transmembrane epsin interactor 3)
- EOLA1 (endothelium and lymphocyte associated ASCH domain 1)
- EPAS1 (endothelial PAS domain protein 1)
- EPHA3 (EPH receptor A3)
- EPS8L1 (EPS8 signaling adaptor L1)
- ERLIN1 (ER lipid raft associated 1)
- ESM1 (endothelial cell specific molecule 1)
- ETV2 (ETS variant transcription factor 2)
- FBXL12 (F-box and leucine rich repeat protein 12)
- FBXO11 (F-box protein 11)
- FRMPD1 (FERM and PDZ domain containing 1)
- FSCN1 (fascin actin-bundling protein 1)
- FUT1 (fucosyltransferase 1 (H blood group))
- GAP43 (growth associated protein 43)
- GCFC2 (GC-rich sequence DNA-binding factor 2)
- GRIK1 (glutamate ionotropic receptor kainate type subunit 1)
- GRM4 (glutamate metabotropic receptor 4)
- HEMK1 (HemK methyltransferase 1, mitochondrial release factors N(5)-glutamine)
- HFE (homeostatic iron regulator)
- HLF (HLF transcription factor, PAR bZIP family member)
- HNRNPH3 (heterogeneous nuclear ribonucleoprotein H3)
- HSD17B11 (hydroxysteroid 17-beta dehydrogenase 11)
- IGHM (immunoglobulin heavy constant mu)
- INTS3 (integrator complex subunit 3)
- JPT2 (Jupiter microtubule associated homolog 2)
- LAP3 (leucine aminopeptidase 3)
- LINC03124 (long independently transcribed non-coding RNA 3124)
- MAIP1 (matrix AAA peptidase interacting protein 1)
- MLEC (malectin)
- MNAT1 (MNAT1 component of CDK activating kinase)
- MSX1 (msh homeobox 1)
- NEU2 (neuraminidase 2)
- NOSIP (nitric oxide synthase interacting protein)
- NVL (nuclear VCP like)
- PPARG (peroxisome proliferator activated receptor gamma)
- PTK2B (protein tyrosine kinase 2 beta)
- PWP1 (PWP1 homolog, endonuclein)
- RETREG2 (reticulophagy regulator family member 2)
- SDHAF3 (succinate dehydrogenase complex assembly factor 3)
- SHC1 (SHC adaptor protein 1)
- SLC27A3 (solute carrier family 27 member 3)
- SPDEF (SAM pointed domain containing ETS transcription factor)
- STUM (stum, mechanosensory transduction mediator homolog)
- TCP11L1 (t-complex 11 like 1)
- TNFAIP8 (TNF alpha induced protein 8)
- TRAPPC3 (trafficking protein particle complex subunit 3)
- TRIM13 (tripartite motif containing 13)
- TRIO (trio Rho guanine nucleotide exchange factor)
- UNC93B1 (unc-93B1 regulator of TLR signaling)
- VWA7 (von Willebrand factor A domain containing 7)
- WSB1 (WD repeat and SOCS box containing 1)

Down-regulated or lower (75):
ABHD2, ADAM5, ADCY2, ADGRB1, ADRB1, ALOX12, ALOX12B, ANKHD1, ANXA5, ARAP3, ARF1, ARL1, BAHD1, BZW1, C7, CAPRIN2, CARHSP1, CCPG1, CDC6, CEP85, CHD7, CHRNA4, CNOT4, COBLL1, COX5B,
CPNE6, CSGALNACT2, CTTN, DDAH1, DDO, DICER1, DKC1, DNPH1, DPP6, DPY19L2P2, E2F3, EED, EIF4EBP1, FLNB, FOLH1, FXYD3, GABPB1, GART, GAS7, GIP, GPX7, GRAMD4, GRIA3, GTF2H4, GUCY1A2,
H2AC4, H2AC6, HGFAC, HMGCS1, IKBKE, ITGB4, KNOP1, LDAH, LPGAT1, MACF1, NIPSNAP2, PAICS, PRKACA, RMC1, RXYLT1, SLC37A4, SLC5A6, SMNDC1, STAT5B, TENT4A, TNIP1, TRIB1, TRIM2, TSPAN4, TXNL4B

Gene list: CPC001 PC3 24H-mevastatin-10.0
